Organism: Homo sapiens
Source: Harmonizome dataset LINCS L1000 CMAP Signatures of Differentially Expressed Genes for Small Molecules
Set type: small molecule perturbation
Association: gene-small molecule associations by differential expression of gene following small molecule perturbation
Measurement: gene expression by L1000 assay

Increased expression (71):
- PPBP (pro-platelet basic protein)
- DNTTIP2 (deoxynucleotidyltransferase terminal interacting protein 2)
- MAGEA6 (MAGE family member A6)
- HK2 (hexokinase 2)
- TIMM22 (translocase of inner mitochondrial membrane 22)
- AQP9 (aquaporin 9)
- NNMT (nicotinamide N-methyltransferase)
- MMP9 (matrix metallopeptidase 9)
- RGS5 (regulator of G protein signaling 5)
- HADH (hydroxyacyl-CoA dehydrogenase)
- PTGDS (prostaglandin D2 synthase)
- PLEK (pleckstrin)
- CALB1 (calbindin 1)
- TPBG (trophoblast glycoprotein)
- IFI30 (IFI30 lysosomal thiol reductase)
- DLK1 (delta like non-canonical Notch ligand 1)
- EFEMP1 (EGF-like fibulin extracellular matrix protein 1)
- HTRA1 (HtrA serine peptidase 1)
- PENK (proenkephalin)
- CXCL9 (C-X-C motif chemokine ligand 9)
- TDO2 (tryptophan 2,3-dioxygenase)
- CTSD (cathepsin D)
- G0S2 (G0/G1 switch 2)
- SLC14A1 (solute carrier family 14 member 1 (Kidd blood group))
- ACAA2 (acetyl-CoA acyltransferase 2)
- CILP (cartilage intermediate layer protein)
- EREG (epiregulin)
- GBP2 (guanylate binding protein 2)
- CALB2 (calbindin 2)
- CXCL13 (C-X-C motif chemokine ligand 13)
- AK4 (adenylate kinase 4)
- S100A12 (S100 calcium binding protein A12)
- COL3A1 (collagen type III alpha 1 chain)
- H1-2 (H1.2 linker histone, cluster member)
- ZNF165 (zinc finger protein 165)
- AMIGO2 (adhesion molecule with Ig like domain 2)
- GCH1 (GTP cyclohydrolase 1)
- SEL1L3 (SEL1L family member 3)
- ADIRF (adipogenesis regulatory factor)
- PLIN1 (perilipin 1)
- EGFL6 (EGF like domain multiple 6)
- PSENEN (presenilin enhancer, gamma-secretase subunit)
- VCAM1 (vascular cell adhesion molecule 1)
- MAGEA3 (MAGE family member A3)
- TLR4 (toll like receptor 4)
- MIR22HG (MIR22 host gene)
- CTSZ (cathepsin Z)
- MYL2 (myosin light chain 2)
- H2BC12L (H2B clustered histone 12 like)
- EPAS1 (endothelial PAS domain protein 1)
- SOCS2 (suppressor of cytokine signaling 2)
- PDE10A (phosphodiesterase 10A)
- S100A6 (S100 calcium binding protein A6)
- PRKAR2B (protein kinase cAMP-dependent type II regulatory subunit beta)
- CFD (complement factor D)
- C1QA (complement C1q A chain)
- MMP2 (matrix metallopeptidase 2)
- GBP1 (guanylate binding protein 1)
- ISG15 (ISG15 ubiquitin like modifier)
- CHI3L1 (chitinase 3 like 1)
- TFF3 (trefoil factor 3)
- SAT1 (spermidine/spermine N1-acetyltransferase 1)
- S100A9 (S100 calcium binding protein A9)
- STAT1 (signal transducer and activator of transcription 1)
- ADIPOQ (adiponectin, C1Q and collagen domain containing)
- PDLIM1 (PDZ and LIM domain 1)
- 1060P11.3
- CYBA (cytochrome b-245 alpha chain)
- TPD52L1 (TPD52 like 1)
- ADAMDEC1 (ADAM like decysin 1)
- GSTM3 (glutathione S-transferase mu 3)

Decreased expression (88):
EPHA3, URI1, ETV5, HPGD, TCF12, ALCAM, NCALD, RETREG1, RNH1, KMT5B, CASP10, NRIP1, ZMIZ1, LPP, GAS1, JAK1, SPTBN1, UBR7, ABHD2, ZNF217, GDF15, NR2F2, RNMT, SOX2, TCF4,
VEZF1, NREP, ITM2A, VPS13C, RBM5, TGFBI, SMARCC1, BAZ2B, TLE1, CAPRIN1, DLG5, ZBTB20, MLEC, ZEB1, AGT, CELF2, FABP7, KLHDC10, SERPINA3, KIF2C, MACF1, YLPM1, PDLIM5, FZD7, PRSS23,
TOX3, SS18, PIK3R1, CYFIP2, TTC3, NISCH, PSD3, SRSF1, MAGED1, SUCO, CASK, ADO, N4BP2L2, BCL2, SPRY1, RUFY3, USP7, EDNRA, SON, SLC27A3, ALDH1A1, TMEM255A, TGM2, CERS6, NEBL,
TOP2B, EMX2, MYB, DYNC1H1, MED1, TNC, ZC3H13, KLHL9, ZKSCAN1, CHD9, WNT5A, VGLL4, TRIM22

Gene set: BRD-A11007541_B4313_NEU_24.0_h_10.0_um
